Organism: Homo sapiens
Source: Enrichr library LINCS L1000 Chem Pert Consensus Sigs
Set type: genes differentially expressed after treatment with a drug or compound
Resource: https://maayanlab.cloud/sigcom-lincs/#/Download

Up-regulated or higher (244):
AAMDC, ABCC3, ACAA2, ACAT1, ACOT9, ACTB, ADI1, ADIRF, ADRB2, AKR7A3, AOC1, AOX1, AP3S1, AREG, ARHGAP29, ARL6IP1, ARMCX1, ATRAID, BAMBI, BEX4, BHLHE41, BST2, C2CD5, CA2, CAMK2N1,
CARMIL1, CCDC90B, CCNG2, CD200, CD52, CD9, CD93, CEACAM5, CEACAM6, CGRRF1, CHIC2, CLNS1A, COMMD8, COQ8A, COX5B, CRABP1, CREBL2, CRELD2, CRYBG1, CSRP1, CTSE, CTSZ, CX3CL1, CXCL14, CXCL2,
CXCL5, CYB5A, DAD1, DDX3Y, DEPP1, DNAJB9, DOK5, DPH2, E2F2, ECHDC3, EEF1D, EFNA1, EIF1AY, EIF3F, EMP1, ERAP1, ESD, FAR2, FBP1, FDX1, FHL1, FNBP1L, FSTL1, FXYD3, GAS1,
GATM, GBP2, GMFG, GNAI1, GPX1, GPX2, GSPT2, GSTM3, GTPBP8, GULP1, HBP1, HERC6, HEXB, HEY1, HNMT, ICAM2, ID4, IFI27, IFI35, IFI44, IFI44L, IFI6, IFIH1, IFIT1, IFIT3,
IFIT5, IFITM1, IFITM2, IFRD2, IGFBP6, IL1R1, INHBB, IRF7, ISG15, ISG20, ITGAE, ITGBL1, KDM5D, KLF11, KLF4, KRT14, KRT23, LAMTOR3, LAPTM4A, LGALS4, LIPA, LIPT1, LMBRD1, LMCD1, LSM5,
LY96, MAFF, MANF, MAP1LC3B, MAT2B, METTL18, MGST3, MME, MRPL33, MRPS33, MT1E, MT1F, MT1G, MT1H, MT1HL1, MT1M, MT1X, MT2A, MX1, MX2, NDUFB1, NDUFB4, NEBL, NFIB, NMI,
NSA2, OAS1, OAS2, OXA1L, PAK1, PAPSS2, PBLD, PCOLCE2, PECR, PFDN5, PI3, PLAAT3, PLAAT4, PLEKHB1, PLGRKT, PLK2, PLSCR1, POLR2L, PPA1, PPBP, PPCS, PRDX4, PRKCH, PRKD1, PRSS21,
PSMA7, PSMB8, PSMB9, PSME1, PTEN, PTX3, PUF60, PXMP2, RAB29, RBM34, RCAN1, RPA3, RPL36, RPS27L, RPS4Y1, RPS5, RRAGC, RSAD2, RTP4, S100A10, SCGB1D2, SCGB2A2, SCN3A, SDC1, SDC4,
SELE, SERF2, SERPINB2, SERPINB5, SLC12A2, SLC2A10, SLC35A5, SLCO2A1, SOX11, SP110, SPARC, SPINK1, SPP1, SRC, SRPX, SSBP2, SSR4, STEAP1, TAF10, TDRD7, TFPI, THBS2, TIMM8B, TKTL1, TM4SF1,
TM4SF4, TM9SF3, TMEM140, TMEM176A, TMEM59, TMEM9B, TNFRSF12A, TRIM29, TSG101, TWIST1, TXNDC9, UCHL1, UGT2B28, UXT, VIM, WASHC4, ZC2HC1A, ZFP36L2, ZMPSTE24

Down-regulated or lower (240):
LMO4 RASGRP1 PTCH1 FUS DLC1 SLC23A2 LMNB2 OTUD3 CNPY3 EMX2 SLC7A5 SYNE1 KPNA4 GPATCH8 SLC1A3 STAM CHD8 CSNK1D COL15A1 HLA-DMB KRT18 KIF20A EIF4H PDZK1 LYZ
COL4A6 TLN1 HOXC10 MSX1 FBXL7 CDH11 MAP7 LAPTM4B CHST2 SERPINA5 GASK1B TPPP3 CRKL EREG UBP1 TSPAN12 RNPEP TAF6 DHRS2 UPF3B SCAF4 NUP43 DAZAP1 GCLC HGS
CMTR1 PDAP1 GSPT1 PRKCQ ADCY7 RAF1 EZH2 GNA15 HSPA6 HSPA9 PPP1R13B CCT6A FABP6 ARID1A GHR ANGPT1 SSRP1 BICD2 ADAM28 ELL2 WBP11 MAPK1 PRRC2A SUGP2 AQP3
PRDX2 FZD2 WT1 SMC1A EIF3B C5AR1 POLG2 SLC27A2 KDELR1 EDNRA PIEZO2 PSMD12 NFATC3 LCN2 NISCH CUL7 NFAT5 CXCL13 IL2RB PRPF19 UBR2 PKM CAPRIN2 PELI1 RBM38
NAV3 YME1L1 PRKCZ TGFBR2 HIRA PRPF8 NRXN3 BRD4 GYS1 PROM1 CASP10 PSAT1 SRRM2 ITGA4 THOC2 CREB3L2 PPP4R3A ALDH1A1 BCLAF1 TGFBI PEG3 RACGAP1 OGDH ABCC10 CCDC86
UBR4 EXOC7 PLCB3 NUSAP1 TGFA HUWE1 NCKAP1L DAXX SNAP25 HOXB6 TIMELESS CALR ELANE TNFRSF21 IPO5 RNF167 CFAP298 LEF1 HERC1 DNAJC7 SETD5 FGL2 PCP4 IRF8 MMP9
COL4A2 ACTN4 RAD23B CDC20 MNAT1 TGM2 PLOD1 PRC1 MAP3K4 FLNA DUSP10 NOTCH1 AHNAK AMPD3 DYNC1H1 CPVL ADARB1 RERE PPP2R5D PRKCB PNN TMEM158 NLRP2 LGR5 PRKDC
UBAP2L PEA15 S100A9 WLS KLHDC10 EML2 NOTCH2 BMP4 TGFB1 PIK3R1 S100A12 LGALS1 ODC1 NXN NBPF10 STC1 AGR2 BTBD3 PTPN3 HOMER3 SHC1 MCM3 NUP205 NFKB2 SNPH
HSPA4L COL4A5 PLXDC1 PYGL RHOBTB3 MSMB MYBL1 KAZN STAG2 FGFR3 ANKRD36 PTK7 COG5 ITK SDC2 ALDH1A2 CAP2 CHERP PSME4 KANK2 MICAL2 BYSL HLA-DQB1 RPA1 NOTCH2NLA
DMXL2 MAGEB2 MAGEA3 PPOX CIT NFKBIE PSMD3 MAGEA6 GAPDH EDEM3 BAG2 TDO2 CUX1 MMP14 FNBP1

Gene list: AV-412
